Gene list: CRCGN013_HEPG2_24H:H09
Species: Homo sapiens
Database: Harmonizome dataset Carcinogenome Chemical Perturbation Carcinogenicity Signatures
Description: 1-[2,2-dichloro-1-(4-ethylphenyl)ethyl]-4-ethylbenzene 10.15 um perturbation at 24 h in HEPG2 (Carcinogenome)
Set type: small molecule perturbation
Association: gene-small molecule perturbation associations by differential expression of gene following small molecule perturbation
Measurement: gene expression by L1000 assay

Increased expression (14):
E2F2, CEP57, NOTCH1, RAB11FIP1, IKZF1, STK10, GSTZ1, SLC25A14, TBPL1, KCNK1, PRR15L, LRP10, PPARG, ST3GAL5

Decreased expression (19):
- ST6GALNAC2 (ST6 N-acetylgalactosaminide alpha-2,6-sialyltransferase 2)
- CCNB2 (cyclin B2)
- HSD17B11 (hydroxysteroid 17-beta dehydrogenase 11)
- SLC35F2 (solute carrier family 35 member F2)
- TLCD3A (TLC domain containing 3A)
- IARS2 (isoleucyl-tRNA synthetase 2, mitochondrial)
- PCNA (proliferating cell nuclear antigen)
- CDC20 (cell division cycle 20)
- MAP4K4 (mitogen-activated protein kinase kinase kinase kinase 4)
- CASP3 (caspase 3)
- HEATR1 (HEAT repeat containing 1)
- OXA1L (OXA1L mitochondrial inner membrane insertase)
- ERBB2 (erb-b2 receptor tyrosine kinase 2)
- EIF5 (eukaryotic translation initiation factor 5)
- GNAS (GNAS complex locus)
- ID2 (inhibitor of DNA binding 2)
- CCP110 (centriolar coiled-coil protein 110)
- DCK (deoxycytidine kinase)
- EXT1 (exostosin glycosyltransferase 1)
